Set: LJP007 HA1E 24H-ALW-II-49-7-10
Species: Homo sapiens
Database: Enrichr library LINCS L1000 Chem Pert
Set type: genes differentially expressed after treatment with a drug or compound
Resource: https://clue.io/

Up-regulated or higher (37):
SEL1L3, EFNB2, LMO3, EIF4B, RPL38, SLC25A14, SLC16A3, EPS8, GNB5, YTHDF1, IRS2, CRYBG1, WDTC1, MTCL1, MET, TLR4, VDAC1, F13A1, TMX4, SLC1A1, SMAD3, PIK3C2B, GPX4, JAG1, TACC2,
SLC2A3, RAB4A, GLRX, ENO2, PMEPA1, HPCAL1, ENO1, RNASET2, KCNMA1, IGFBP2, GSTA4, PPP3CA

Down-regulated or lower (57):
SIK1 IGHM HMGCS2 SERPINE1 MMP10 TBC1D9 IGKV1-5 ALCAM TRBC1 IGFBP3 LRRC15 IGL MELK ATF3 MCAM HSPA2 CTSZ COL15A1 INSIG1 MSMO1 SQLE DLK1 CCL2 IGKV4-1 TUBB2A
S100A12 CNN3 FNDC3B MAFF TSC22D2 TSPAN7 CYP51A1 IGF1R MARCKS IL7R FERMT2 SLC39A14 CHERP CPE PLOD2 CXCL8 VCAM1 IGKC HMGCS1 GBP1 FABP4 MMP9 CPB1 DMTF1 NDRG2
FGFR3 IL6ST NFKBIA IL32 CCL5 CDH2 ACKR3
